vorinostat-6980
Homo sapiens, Harmonizome dataset CMAP Signatures of Differentially Expressed Genes for Small Molecules

Set type: small molecule perturbation
Association: gene-small molecule associations by differential expression of gene following small molecule perturbation
Measurement: gene expression by microarray

Increased expression (98):
ACSBG1 ACSF2 ADM AHNAK2 ALDOC ARL4C ARL4D BACE1 BAIAP2 CAVIN1 CCDC28A CDKN2D CLGN CORO1A CRISPLD2 CSRP2 CXADR CYB5R1 CYLD CYP46A1 DEGS1 DHRS2 DNAJB4 DNAJC12 DNAJC6
DPYSL4 DYRK3 EFNA3 EFNB3 ELOVL4 ENO2 EPOR FAM117A FKBP1B FYN GCHFR GEM GLRX GLS GRK5 GTF2B HEY1 HSPA2 ING1 INSIG1 KIAA0513 KIF5C LIMA1 LYST MAP1LC3B
MAP2K3 MAPRE2 MLF1 MMD NES NME5 NPC1 NXN OASL PADI3 PCDH9 PDE4DIP PIK3CD PPARD PRPH RAB11FIP1 RAB40B RGL1 RGS2 RPS6KA5 RTN2 RUNDC3B SELENOP SERPINB9 SERPINI1
SH3GL3 SIRT4 SLC17A7 SLC26A2 SPAG9 ST3GAL5 STK17A STON1 STXBP1 TENT5C TRAFD1 TRIM2 TUBA4A TUBB2A TUFT1 TXNIP ULBP2 WDR19 WDR47 WIPI1 ZDHHC11 ZNF204P ZNF419

Decreased expression (100):
ACKR3, ADNP, AP5S1, ARNT2, ASPSCR1, BANP, BCAR3, BRINP3, CBFA2T3, CCND1, CLK1, CTCF, CTDSP1, CXCL12, DKK1, EFNA1, EGR3, ERBIN, ESRP2, FJX1, FOXA1, FOXD1, GABPB1, GATA3, GMEB2,
GPRC5C, GTF2IRD1, HIRIP3, HMBOX1, IFNGR2, INHBB, IRS1, IRX5, JMJD1C, KAT6B, KCTD15, KEAP1, KIAA0753, KMT5B, MACROH2A2, MEPCE, METTL4, METTL8, MEX3C, MSL1, MYC, MYD88, NPY1R, NR2F2, NRIP1,
NSMAF, NUAK1, P2RY6, PCNT, PHLDA3, PLK1, PLK2, POGK, PRR15L, RASGRP1, SEMA4C, SETD1B, SETD6, SLC6A14, SLC9A2, SMAD7, SPHK1, SREK1, SRSF8, ST6GALNAC2, STC2, TLCD3A, TMEM223, TNFRSF1A, TPTE,
TRAF5, TRIB1, TRIB3, TRIM13, TRIM16, TRIM8, TRPS1, TSKU, TSSC4, UBTF, UBXN8, UCK2, UNKL, VPS35L, VPS54, VRK2, XBP1, YAP1, YJU2, ZC3H4, ZHX2, ZIC1, ZMIZ1, ZNF408, ZNF692
